# CPC006 A549 24H-BRD-K28100108-15.7

Organism: Homo sapiens
Source: Enrichr library LINCS L1000 Chem Pert
Set type: genes differentially expressed after treatment with a drug or compound
Resource: https://clue.io/

Up-regulated or higher (52):
ADCYAP1, ADH5, AMDHD2, APOA1, APOE, ARID5A, ASGR1, ASMT, ASRGL1, BTBD2, CA4, CCL25, CDC40, CDH3, CDHR1, CEP72, CEP83, COL8A2, CPNE6, CROCC, CRTC1, DCAF10, DDIT4, DNAH9, FBN1,
GABBR2, GRID2, HDAC6, HDC, HSD17B11, HTR3A, JPT2, JUN, LOXL1, MYO1F, NPC1, NRP1, NUP133, PKP3, PRKAG2, PRX, PTK2B, RFC2, SLC27A3, SLC5A6, SNCA, STXBP2, THAP11, TRIM13, UBE2C,
UBQLN2, XPNPEP2

Down-regulated or lower (36):
ADAM17, ADRB3, AKR1C1, ANK2, AP1S1, ATP2B2, ATP5PF, BCLAF1, BLOC1S1, BMAL1, BMP3, CADM4, CIB2, COPS7B, COPS8, CPNE6, CPOX, GPD2, IFT74, IL16, ITGB2, KIAA0509, KLHL35, LHX1, NPBWR2,
NRF1, NRSN2, NRTN, NTRK2, OGDH, PEX11A, PMPCA, PNMA2, RARB, RECQL, ST3GAL6
